# TPSB2

Organism: Homo sapiens
Source: Enrichr library LINCS L1000 CRISPR KO Consensus Sigs
Set type: genes differentially expressed after knockdown, knockout, mutation or overexpression of the named gene
Resource: https://maayanlab.cloud/sigcom-lincs/#/Download

Up-regulated or higher (248):
KIAA0930, SEC23A, TUBGCP3, TBC1D9, FOLR1, MSMB, IDO1, PMP22, SLC1A3, KLK2, C4BPA, PHTF2, TOPORS, CHN1, PDP1, TIMM22, CLDN4, TMED7, NPY, LSS, CRYM, LRP8, APOC1, CRLF1, DHCR24,
EML3, PTGDS, RNF41, PRKAR2B, SMAD7, NXN, TRIB2, REG1B, ABCD3, DBI, DUSP2, GNMT, PAK1IP1, CNN3, GJA1, PCDH7, COL11A1, LRRC15, EPHB2, CKB, APOBEC3G, TMEM123, DBF4, OGFOD3, C5,
PTN, VAV3, ZBTB18, SV2B, GGH, COL10A1, ELN, KRT15, CAPZA2, PCLAF, TPSB2, PAGE4, KLC2, NUAK1, CAPN1, GSR, SERPINF1, AZGP1, AKAP8L, EIF1AY, RBX1, TENT4A, EYA1, SGMS1, WASF1,
DDX3Y, ADAM9, NOTCH1, CASP2, NIPSNAP2, TBL1XR1, HABP2, MN1, AKR7A2, VTCN1, DDAH1, CP, CDC42EP3, C2, SMYD3, PRKCI, CILP, CCNB2, SPINK2, NUP210, KDM5D, ALDH4A1, COMP, CA11, GLRX2,
REG3A, TMT1A, FNBP1L, MAD2L1, FGFR3, NDUFA5, TMSB15A, CHMP5, SPTSSA, CKAP2, MRPL12, FASN, RACGAP1, MPC2, PTK2B, CFB, CAMK2B, ACTL6A, FGG, LGR5, C1D, RXRA, SELENBP1, NDUFA6, P3H2,
TMEM158, GTF2A2, NEFH, LRRC40, PTMS, LYN, AKR7A3, GGA1, RBFOX1, SDC3, ABCC4, ALOX5, CBX6, CYP4B1, MMP13, MECOM, SDS, COXFA4, COX7B, ANAPC2, ATP5MF, TMEM259, NINJ2, PPOX, NEO1,
SSX2IP, RTN2, PPP1R1A, RPS4Y1, PRODH, PGC, TPSAB1, GMPR, SCD, SLC7A1, STK26, EFR3A, MUC1, SH3BGRL, TCF12, PIK3CA, ADARB1, SPOCK1, EHBP1L1, EPHB6, HSD17B6, TNFSF10, SPRY1, FBLN1, TMPRSS3,
SLC29A1, DEGS1, NBL1, MARK2, PDE9A, PLD3, TYMS, GGTLC1, CHI3L1, DNAJA3, FXYD1, NUPR1, CXCL9, KRT19, EFEMP1, COL5A1, GCLC, HPN, RANBP1, FRZB, SCGB1A1, MEIS2, TGFB1, OLFM4, DCAF6,
ATP2B2, ECT2, PDCD10, GNE, MIOS, DGCR2, SLC34A2, PPP1R16B, CPA3, TGFBI, PENK, IPO13, TGM2, TNS3, EPHA4, SELENOF, EFHC2, PPL, LOX, RPS6KA5, SH3GLB2, TMEM126B, PCP4, ATF1, PANK3,
GNA11, DPP4, PCGF3, RBFOX2, AGPAT5, NCAPD3, HIVEP1, NAA40, CHMP6, PSPH, LY6E, MMP11, PPP1R3C, GNG10, GGT1, CCDC85B, CD58, ELOVL5, DNMT3A, PLPPR1, SH3BP4, FADS1, BCAM

Down-regulated or lower (249):
ABCA8, ABCG2, ABLIM1, ACAA1, ACKR3, ADAMTS1, ADAMTS5, ADD3, ADGRE5, ADGRG6, ADM, AKAP12, AKR1B10, ALCAM, ALDH18A1, ALOX5AP, ANO1, ANO10, ANXA1, AQP3, ARMCX2, ATF6, BAALC, BABAM2, BCL2A1,
BMP2, CA2, CALCA, CAMK2N1, CARHSP1, CASP10, CD14, CD74, CDC20, CDH19, CDKN1A, CHEK2, CHGB, CHMP2A, CLEC11A, CLTB, COL4A1, COL6A1, CRELD2, CRIP1, CRK, CRYAB, CSF1R, CSTB, CTSC,
CTSS, CX3CR1, CXCL1, CXCL12, CXCL5, CXCL6, CXCL8, CYB5R2, CYP27B1, DALRD3, DDB2, DEFB1, DHRS2, DLK1, DLST, DSG3, ECM1, EIF4EBP1, ENPEP, ERAP2, F2RL1, FADD, FAR2, FBLN5, FCGBP,
FERMT1, FEZ1, FHL1, FN1, FOSL1, G0S2, GAB2, GALNT14, GALNT6, GATA6, GM2A, GOLGA8H, GPM6B, GPX7, GRK5, GSTP1, GULP1, HBB, HLA-DRA, HLA-DRB1, HMGCS2, HOXB6, HOXB7, HOXC6, HSP90AA1,
HSPA1A, HSPA2, HSPA6, HSPA8, HTATIP2, IER3, IFI27, IFIH1, IFIT1, IGFBP3, IGFBP6, IKZF1, IL13RA2, IL1A, IL1B, IL1R2, IL32, IL33R, IMPDH2, ISG20, JAM3, KLF4, KLF6, KLF9, KLK10,
KYNU, LAMA2, LAMC2, LCP1, LGALS4, LHFPL6, LMCD1, LONP2, LY6D, MAGEA12, MAL, MAP4K4, MAP7, MATN2, MCL1, MFAP5, MRPS16, MS4A4A, MSX1, MT1F, MT1HL1, MT1X, MT2A, MVP, MYH10,
MYLK, NCAM1, NFASC, NOLC1, NPIPB3, NRCAM, NRN1, NRP1, NT5C2, PALLD, PARN, PCSK1, PDCD4, PEG3, PIK3IP1, PLAUR, PLCE1, PLIN2, PLIN3, PLP1, PNMA2, POLD4, PPIF, PRKCQ, PTHLH,
PTX3, QPCT, RAB11FIP1, RASSF2, RBM5, RBMS1, RCAN1, RELB, RETREG1, RFTN1, RGS10, RGS5, RNASET2, RPS6KA1, RRAGD, RSL1D1, S100A12, S100P, SCG2, SCG5, SERPINB1, SERPINB2, SFRP1, SLC2A5, SMAD3,
SMC1A, SNX11, SORL1, SP100, SPRR1A, SPRR2B, SPRR3, SRPX, SRPX2, STAR, SULT1A1, SYNM, TARBP1, TBC1D1, TCF7, TCTN3, TENT5A, TFF1, THBD, THBS2, TM4SF20, TM9SF3, TMBIM1, TMEM100, TMEM176A,
TMEM176B, TNFAIP3, TNFRSF10B, TNIP1, TRAF3IP2, TRPS1, TSPAN8, TUBB2A, TUBB2B, TUBB6, TXNIP, UGT2B28, UPP1, UQCRH, VAT1, VDAC2, VEGFC, VIM, VNN1, VWF, WIPI1, WNT5A, ZFP36L2, ZMAT3
